MAP3K4 knockdown 96h HCC515
Homo sapiens, Enrichr library L1000 Kinase and GPCR Perturbations

Set type: genes differentially expressed after knockdown, knockout, mutation or overexpression of the named gene
Resource: https://clue.io/

Up-regulated or higher (300):
AAK1, ACAD10, ACSBG1, ACTL7B, ACVR2A, ADAM18, ADAM20, ADGB, ADGRF1, ADRA1A, ADRB2, AIMP2, AKAP3, AKAP6, ALX3, AP2A2, AP4E1, APAF1, APC, ARMC9, ARMCX4, ASAP3, ASIC3, ASMT, ASPHD1,
ATF7IP, ATOSB, AVPR2, BICD1, BOK, BRSK2, BTC, C13ORF41, C2CD2L, CADM4, CADPS, CCDC40, CCL27, CCNT2, CDK13, CDKL1, CDY1, CEP112, CEP41, CLN3, CLPX, CNOT4, CNPY4, COL4A1, CPLX2,
CRACDL, CSN1S1, CYTH3, DENND2B, DGKE, DHDDS, DHX29, DNAJC28, DOCK5, DPY19L1P1, DYRK1B, EDRF1, EFCAB6, EFR3B, EIF2AK1, EIF4G2, ELAC1, ELMO2, ERCC3, ERF, EVI5, EXOG, FAM193A, FARP2, FBXL2,
FBXO24, FBXO4, FBXW10B, FDPS, FETUB, FGF23, FGF6, FKRP, FOXL1, GCNT2, GLP2R, GLRA1, GNAO1, GNL3LP1, GOLGA1, GP6, GPR25, GPR45, GPR85, GRIK1, GRIK5, GRK4, GRM1, GRM8, H2AC4,
H2BC15, HABP4, HCRT, HCRTR1, HEXA, HMGCR, HTR6, ID2B, IGH, INTS14, INTS15, IQCK, IRGC, IRGQ, IRS4, JHY, KCNH6, KCNK10, KDM4D, KIAA0087, KIAA1661, KIDINS220, KIF2A, KLF12, KLF17P1,
KLHL22, KRT3, KRT35, LIG4, LIMD1, LMO1, LMTK2, LOC100129648, LOC100131510, LOC100287483, LOC100508797, LOC646934, LOC729164, LRIT1, LY6G6E, MAP7D3, MAPK8IP1, MAPK8IP2, MAT2A, MATCAP2, MED27, METTL3, MINDY3, MKRN3, MKRN7P,
MOCS3, MROH9, MSI1, MTMR8, MYEF2, MYH15, MYL7, MYO7B, NDUFAF5, NEU2, NHLRC2, NIN, NPR3, NPY2R, NRDE2, NUDT7, OCLM, OGT, OLAH, OR2H2, OR3A1, OR7E19P, PACC1, PAPOLG, PCDHA2,
PCDHGA11, PCDHGB6, PCYT1B, PDCL, PEX1, PEX11B, PEX5, PGK2, PIN1P1, PKD2L2, POM121L2, PPP1R2C, PPP1R37, PPY2P, PRDM9, PRKCQ, PRMT2, PSEN2, PSG11, PURG, QRICH1, RAI14, RALGAPA1, RBBP9, RBM5,
RBMXL2, RDH8, REEP2, REM1, RERE, RFXAP, RGS12, RHEB, RNF31, RNF34, RNFT1, RPGR, RPGRIP1, RPL10, RPP38, RRN3P1, RTN4, S1PR2, SACK1E, SARS1, SCAND2P, SCIN, SEC14L4, SELL, SENP3,
SFT2D2, SIRT4, SLC12A4, SLC24A1, SLC25A30, SLC38A7, SLC6A2, SMARCA4, SNRNP35, SNRNP70, SNX1, SOS2, SOX1, SPACA1, SPATA1, SRC, SRP14, SRRT, STIM1, STK38, SUGP2, TAB1, TAF6L, TBC1D29P, TBKBP1,
TBL1Y, TBX4, TCL6, TEP1, TFIP11, THTPA, TIA1, TIGD6, TM9SF1, TMEM184C, TMEM53, TP53AIP1, TRIM3, TRIM33, TRPC3, TSC22D3, TSGA10, TTC38, UBE3A, ULBP1, USP22, USP49, VIM, VPS50, VPS53,
WDR59, WDR77, WNT8B, WRNIP1, XCR1, ZBTB40, ZCWPW1, ZFYVE26, ZIC4, ZKSCAN5, ZNF174, ZNF234, ZNF280B, ZNF286A, ZNF3, ZNF41, ZNF44, ZNF440, ZNF506, ZNF510, ZNF609, ZNF79, ZNF862, ZSCAN12, ZSWIM8

Down-regulated or lower (300):
GPATCH4, HRH3, ZC3H15, NCAPH2, GPT, GOLT1B, TOPBP1, GGA2, SLC22A14, CNOT9, PGAM1, MECOM, ZNF787, HBBP1, C10orf95, GCM1, NCKIPSD, BCL2L10, SYT12, TRIP11, SAGE1, GDNF, BNIP3, POLB, PRKAR1B,
MRPL11, CDC45, ZWINT, HOXD9, FOXE3, CLOCK, BMP8B, JMJD7, OR5I1, INTS7, DNAJC9, TAS2R14, NRAS, NPHP4, RPL37, NEK2, FSTL4, PGP, LARP7, DLX4, H1-6, H6PD, ADRB3, KIR3DX1, B3GALT1,
DMC1, ADD2, PIK3C3, DIDO1, MOK, ATAD5, WDR55, GNAT1, ARMC8, GJC2, SEMA4G, ANK1, CEBPB, FAM120C, SBNO1, PPP1R3A, CDKL2, ZC3H11A, HRC, OR6A2, ODR4, ABRAXAS2, CRHR1, BAIAP2L2, TOP2A,
TRIM10, C2CD3, NADSYN1, KSR1, TAPT1, CRHR2, PPP2R5C, CDCA8, OXT, SHMT2, IFNW1, LGALS13, MYF6, CRKL, PRR34, PSMB1, POU3F1, ZZEF1, PTGER1, GNG13, PYGO1, EPHA5, MAPK4, KCND1, NFYC,
IKZF4, RANBP1, MCM5, HCG4, ZNF8, DOC2B, ZNF586, LOC100131532, SLC5A7, ANGPT4, FAM20B, MCMBP, EIF3J, NSUN7, TSR1, GUCA1B, KCNAB3, ZBTB43, ANP32CP, ARNT, WWOX, CASP4, LOC100506571, TAT, SPAG5,
BAIAP3, TTK, GNRH2, SCN10A, TRIM15, EXO1, DDX18, FARS2, GTSE1, HEYL, MAP3K4, RPL35A, RPL7, LLPH, DTNB, LENEP, TSHB, WTAP, SIM2, MRPL13, RNF2, CPN1, ELL, RPS15, GABPB1,
ERC2-IT1, PLEKHM1, PFKFB4, KLHL28, TPI1, SSTR1, GH2, OLA1, RHO, OTUD4, CYLD, PDCD2, NPY6RP, RPL22, SLC6A20, UBA6, CHRNA10, ZMAT5, EFCC1, ASPM, NOS1, ARR3, ZFHX2, ABCA2, CNNM2,
NSD1, GDF15, ABT1, CLCN1, THUMPD2, CDC20, TIMELESS, OXCT2, SCNN1D, TTC22, DOT1L, NDUFAF4, KRT18, AIMP1, BIRC5, PIP5K1B, SPN, P2RY10, PAX7, KIF18B, GABARAPL3, ZNF408, PREP, BLTP3B, DNAH2,
TEX28, KIF15, KIAA1654, IL21, TYMS, CAPN2, CREBBP, SLCO5A1, LOC100127886, IFNA7, GLRX3, RAX, TSHZ2, ZNF335, NSL1, COPS7A, OR12D2, FANCI, DRD4, FOXM1, APOOL, GNRHR, CCDC85B, PRIM1, SYNJ2,
CXCR6, SHBG, TAAR2, PLCB3, KCNJ9, JMJD6, SMC2, TBC1D22A, CINP, DDAH1, TBX10, PPM1A, TGFA, CGGBP1, LOC100134713, TRMT2A, RTEL1, RAD51, VWA7, UNKL, BUB1, ELK4, MOS, UTP25, DHODH,
PCDHA5, ADM2, FOXD2, PFN1, OBSCN, LOC80054, DAB1, PLCB2, KCNA2, MLN, AGTR2, RECQL4, UTF1, NME1, TOMM70, SPTBN5, TMEM183A, ITGAE, EXT1, RIOK3, DRICH1, URB2, ATF2, FBXO40, MYO19,
SCN5A, PAQR4, GTPBP1, H4C2, SLC6A5, ANAPC15, ZFR2, C22orf46P, RRP15, PRKCG, SRBD1, ESS2, FLRT1, LAG3, NEUROD4, CENPM, UCHL5, TMF1, RARS2, BRF1, FASTKD2, OR7C2, CIITA, FAM86C1P, ATG5
